WDCP
Homo sapiens, CM4AI KOLF21J CRISPRi Gene Perturbation Atlas, Harmonizome

Up-regulated genes (245):
SLC6A4, C9orf152, ZNF615, EXTL1, DDI1, SLC6A1, ISLR, PTCRA, ECPAS, ESX1, TRIM10, MRPL1, ZNF705A, UBE2U, LY6K, CTXND2, SHB, CSTA, PYCR1, TM7SF3, EMCN, HDAC10, HGD, STK40, LHFPL3,
ADGB, SPDYE11, ACER1, NDP, SMIM13, PRR4, VWF, ALCAM, PDZD9, POTEJ, CD300LF, ALOX15B, ACTB, ZNF799, MPIG6B, KIAA1958, NR2F2, PITX1, CTSF, LMX1A, INSRR, MIX23, MUC1, WFDC13, DUSP26,
COQ6, BANF2, IZUMO3, WDR4, PERM1, STX7, PSMA8, SLC16A8, KHDC3L, UBQLN1, P2RY2, AQP4, ADRB3, TEPSIN, KCNH5, GPR35, NAT2, HAMP, CHRDL2, FAM9B, NLRP6, ZC3H11B, PTPRK, DDX4, CCDC197,
CPO, TIGIT, ROR2, TMEM250, EAF1, ATG101, HHEX, SPACA5, ADGRG1, EPB41L4B, PRR29, ZNRD2, CCN2, EIF3H, POPDC2, CHRM4, LGI1, LDHAL6B, LY6G6C, FSCN2, IL5RA, SAMD5, PROZ, KRABD2, SASS6,
PSMA3, RSPO3, GSC2, WDR93, NRROS, COX6A2, DUX4, C3AR1, NAA11, WT1, CDH12, PCDHGB2, MUC20, ITIH6, SUZ12, OR2L2, CSH1, LCN1, GMNC, IL2RA, RRM1, PF4, DRICH1, DYNLL2, SUPT20HL1,
RFK, IZUMO1, TMEM235, GRXCR2, KCMF1, SEMA3G, PCDHGA7, PNLDC1, DCT, CLDN16, VSNL1, PPP1R7, CHRNA6, NCR3, ITPKA, MUCL1, MAB21L1, FOXA2, ADAM29, NTAN1, GH1, GNGT2, IL1R2, IFRD2, GREP1,
CEBPZ, ZNF200, CCN3, ATOH8, MLLT1, MED10, RIIAD1, LTK, AGAP6, ITGA8, CXCR6, AKR7A3, EPS8, SH3YL1, RHCG, MACO1, FAM9C, CDH15, LY6G5C, INSM1, HEATR5B, TMEM191B, RDH8, GLUL, MPP4,
KCNA6, TEX13C, GATA4, FAM177B, C8orf89, FAM131C, DENND1B, SIRPG, P2RY14, AWAT1, CHCHD10, TARM1, TCAF1, CCL27, ZFYVE21, NNMT, DYRK3, PTGIR, KLK6, C1QTNF1, PRH2, TMCO5A, BEX3, PPP1R14D, RIPK3,
PPME1, TRIM7, PPDPFL, AVP, IGFL3, MBLAC1, PLEKHA8, CRYBA1, UTS2, OPRK1, PKHD1L1, PLEKHO2, SMYD1, MT1A, MOGAT1, RUNX3, WDR87, MAPK8IP2, IL31RA, SLC36A3, PDE1B, IRX5, EFCAB3, GALR2, ZC2HC1B,
C2orf80, NAA80, CST11, ST6GAL2, CXXC5, SLC25A51, MS4A5, SLC25A41, S100B, RGS13, MOV10L1, ASB2, FETUB, CT55, GMNN, GALNT5, PEAK3, AKR1B10, CIB3, MYOF
